Gene list: CPC014 MCF7 6H-x0379-10.0
Species: Homo sapiens
Database: Enrichr library LINCS L1000 Chem Pert
Set type: genes differentially expressed after treatment with a drug or compound
Resource: https://clue.io/

Up-regulated or higher (20):
HNRNPA3, PKLR, UTP25, ADH5, ALMS1, JUN, PTK2B, BID, ZNF821, CAPN10, GATA3, ECD, COLGALT2, ST8SIA2, TAF4, TNFAIP8, SLC27A3, ASRGL1, PRKCI, UBE2C

Down-regulated or lower (9):
- ADAM20 (ADAM metallopeptidase domain 20)
- ADAMTS7 (ADAM metallopeptidase with thrombospondin type 1 motif 7)
- AKIRIN2-AS1
- AKR1A1 (aldo-keto reductase family 1 member A1)
- ARHGAP28 (Rho GTPase activating protein 28)
- ATP8B2 (ATPase phospholipid transporting 8B2)
- CA12 (carbonic anhydrase 12)
- MLEC (malectin)
- NOTCH1 (notch receptor 1)
